Set: CPC006 A375 6H-hdac6 inhibitor isox-10.0
Species: Homo sapiens
Database: Enrichr library LINCS L1000 Chem Pert
Set type: genes differentially expressed after treatment with a drug or compound
Resource: https://clue.io/

Up-regulated or higher (163):
ABR, ABRAXAS2, ACOX1, ACTB, ADCK2, AK2, AKR1C2, ALAS1, ALDH7A1, AMHR2, ANKRA2, AOC3, APAF1, APBA1, APEH, APOE, APOOL, AR, ARHGAP28, ATXN2L, AURKA, BAP1, BNIP3, BRD4, C11orf71,
C1QB, CA12, CACNA1D, CAMK2B, CAPN9, CASQ2, CCDC144A, CCDC86, CCKBR, CCNA1, CCNA2, CCP110, CD1B, CDKN2A, CHD5, CHMP4A, CHRDL1, CINP, CLN5, CMPK1, CNNM3, COCH, COL18A1, COPS7B, COPS8,
COPZ2, CORO1A, CPNE3, CREG1, CREM, CRH, CTNNA1, CYP11A1, DCTD, DDX42, DDX52, DECR2, DMTN, DNASE1L3, DNMT3L, DST, DUSP22, EDNRA, ELK1, EMG1, ENOSF1, EPS8L1, ETV2, EXOC7, FBXL12,
FBXO24, FHOD3, FOSL2, FOXC2, FRMPD1, FUT1, FZD4, GADD45A, GALC, GALR3, GHR, GNAI2, GNAI3, GNAQ, GNB5, GOLGB1, GRK6, GRM1, H2AX, HERC6, HES1, HFE, HMOX2, HSP90AA1, IDS,
IFI44L, IGHM, IL17RC, IL25, ITGB3, ITGB4, ITPK1, ITSN1, JAG2, KIF18B, LAMA3, LAP3, LHX1, LOX, MAP3K4, MAPK9, MCOLN1, MPIG6B, MTERF3, MTF2, MXI1, NABP2, NAXD, NOLC1, NPAS2,
NPY, NR0B2, NR2F6, NSG2, NUDT21, ORC1, PAGR1, PATJ, PLPBP, PLS1, PMPCA, PNLIPRP2, PRAMEF11, PRCP, PRY, RELB, RETREG2, REX1BD, SDHAF3, ST3GAL6, STAT3, STIMATE, STK10, STUM, TADA3,
TAF7L, TAF9B, TCP11L1, TGFB2, TRIM2, USP22, WSB1, ZNF329, ZNF451, ZNF512B, ZNF586, ZNF593, ZSCAN32

Down-regulated or lower (87):
AASDHPPT, ACTR2, ADCY2, AGER, AKT3, ALDH1L1, AP1M2, AP3D1, ARHGAP25, ARHGAP28, ASGR1, ATAD3A, B3GALT1, BAHCC1, BCL10, BPHL, BTG3, CACNA1I, CAMSAP2, CASK, CASKIN2, CASP6, CBS, CCNP, CDK5RAP3,
CDV3, CGGBP1, CISD1, CLEC7A, CROCC, CSPG5, CYP2A7P1, CYP3A4, DCLK2, DDX3X, DHRS2, DMAC2L, DNAI2, EHBP1, EIF3M, EIF4A1, EIF5A, ERAP1, ERLIN1, EXOSC4, FAM149B1, FBN1, FBXO28, FGA, FHL2,
GABRR2, GDI2, GNG11, GRIN1, H2AC8, H3C8, HFE, HHEX, HIP1R, HLA-DMA, HNRNPA3P1, HRC, HROB, IL4R, JMJD6, JPT2, KNL1, LINC01565, METRN, NUP42, NUS1P3, NUSAP1, P3H2, PPAN, PTPN1,
PTPRJ, PUM2, RFX5, RPN1, RUVBL1, SESN1, SH3BP5, TMEM258, TNPO2, TRIO, VPS72, WDR26
